Gene list: Famotidine-1200 mg/kg in CMC-Rat-Heart-5d
Species: Rattus norvegicus
Database: Enrichr library DrugMatrix
Set type: genes differentially expressed in rat or human cells and tissues after a compound
Resource: https://ntp.niehs.nih.gov/drugmatrix/

Up-regulated or higher (327):
Abcf2, Abra, Acat1, Acsl1, Acsl4, Adora3, Adra1b, Auh, Akr1a1, Akr1b1, Anapc11, Anxa1, Anxa5, Aqp7, Araf, Arl6ip5, Arrdc2, Atf3, Atp1b1, Atp5f1a, Atp5f1c, Atp5f1d, Atp5mc1, Atp5mf, Atp6v0e2,
Atp6v1f, B3galnt1, Bag1, Bag3, Baiap2, Bcr, Bhlhe41, Bnip2, Bola1, Bola3, Bpnt1, Bsg, Bzw2, C18h18orf32, C1qbp, Cand1, Capg, Cav1, Cavin3, Cblb, Ccl2, Ccn2, Ccng1, Cd320, Cd36,
Cd48, Cd74, Cdc50a, Cdkn1a, Cebpd, Chchd3, Chst10, Clic5, Cnot8, Copb2, Cox17, Cox6a2, Cox8b, Cpt2, Cryab, Crym, Csde1, Csrp3, Cstb, Ctla2a, Cul3, Cyb561, Cyb5b, Cycs, Cyp4b1,
Dab2ip, Dapk1, Ddx1, Decr1, Degs1, Dexi, Dlat, Dnaja2, Dohh, Dram2, Dstn, Dusp2, Echs1, Eci3, Eef1b2, Eif2s1, Eif4a1, Eif5, Emc3, Enc1, Entrep1, Ephx2, Etf1, F3, Faap24,
Fam107a, Fam111a, Fez2, Fgl2, Fhl1, Fkbp1a, Fkbp5, Fmc1, Foxa3, Gadd45a, Gatad2b, Gbe1, Gda, Gdi2, Gfpt2, Glod5, Gnai3, Got2, Gpihbp1, Gspt1, Hacd1, Hadh, Hadhb, Hbp1, Hhatl,
Higd2a, Hikeshi, Hipk1, HIST1H4B, Hmga2, Hmox1, Hnrnpa1, Hopx, Hpcal1, Hspa5, Hspa8, Hspb6, Hspb7, Hspb8, Ibsp, Id1, Id3, Ifngr1, Immt, Inha, Ipo7, Isca1, Isg20l1, Ivns1abp, Kcna2,
Kcnt1, Kdelr1, Kgd4, Klf9, Klhl41, Kmt2b, Lamtor1, Ldhal1, Lgals3, Lmcd1, Lmod2, LOC120101643, Lrg1, Lrpprc, Lyrm1, Lyve1, Lyz2, Mag, Map2k5, Mcee, Mdh1, Me1, Me3, Med1, Mfap5,
Mgp, Mif, Mmp2, Mrfap1, Mrpl16, Mrpl32, Mrpl43, Mrpl53, Mrps14, Mrps16, Mrps23, Mrps25, Mrps9, Msrb1, Myl3, Ndrg1, Ndufa5, Ndufv2, Ngdn, Nipsnap1, Npm1, Nudt3, Oas1k, P2rx5, P4hb,
Pabir1, Pacsin3, Palm2akap2, Pcsk6, Pcsk7, Pdk1, Pdk4, Pdlim3, Pdlim4, Pdp1, Pdrg1, Pecr, Pgk1, Pgm1, Phldb1, Pitpnb, Pla2g4a, Plat, Plcd1, Plekha1, Plk2, Pln, Pnpla2, Popdc2, Ppa1,
Ppif, Ppm1f, Prpsap2, Psma1, Psma4, Psmb10, Psmb3, Psmb7, Psmc2, Psmc4, Psmd11, Psmd12, Psmd3, Psme1, Psme2, Ptpn11, Pxmp2, Rab11b, Raly, Ramp2, Rapgef5, Rbm3, Rd3l, Resf1, Rexo2,
RGD1561181, RGD1563521, Rhoc, Rnh1, Rpl10a, Rpl12, Rpl32, Rpl39, Rps11, Rps17, Rps20, Rpsa, Rrp7a, RT1-DMb, Rtn1, S100a4, S100a9, Sars1, Scp2, Selenop, Sema6b, Septin2, Sert1, Sesn1, Sf3b2,
Slc16a1, Slc25a20, Slc25a4, Slc2a4, Slc35f5, Slc7a6, Smad5, Sms, Sod2, Xdh, Spry1, Srsf5, Stat3, Suclg1, Sult1a1, Sycn, Sypl1, Tbca, Tcp11l2, Tfg, Tfrc, Timm21, Timp2, Timp4, Tmed2,
Tmem126a, Tmem252, Tmem50b, Tmem80, Tmod1, Tnfrsf12a, Tomm22, Tpm1, Tpm4, Tpsb2, Trir, Tsc22d1, Ttc1, Tubb4b, Ucp2, Ugdh, Upp1, Urgcp, Uxt, Vamp5, Vps25, Vps51, Wbp2, Wdr18, Xirp1,
Ywhah, Zfand6

Down-regulated or lower (273):
Abhd14b, Acads, Acadvl, Acot13, Acta1, Actn2, Adamts1, Adprhl1, Ak3, Alas2, Aldh3a2, Anapc5, Ankmy2, Ankrd10, Ap1s2, Apoe, Apoo, Arhgap21, Arl2bp, Asb8, Atp2b1, Atp5mc2, Atp5mc3, Atp5pb, Atp5po,
Bckdhb, Bri3, Btbd1, Btg2, Canx, Cbx6, Ccdc141, Ccdc80, Ccni, Cdc42ep3, Cdv3l1, Cep85, Cggbp1, Chpt1, Churc1, Cisd1, Ckm, Clpp, Clpx, Col2a1, Col4a5, Cops6, Cops9, Cox5a, Cox7b,
Cpd, Crat, Ctsh, Cxcl12, Cxxc5, Dcn, Ddc, Ddi2, Ddit4l, Dennd2b, Dennd5a, Depp1, Dlc1, Dmac1, Dnaaf9, Dnpep, Doc2g, Dsp, Dusp11, Dusp7, Dynll1, Dyrk2, Eef1g, Efnb3, Egln1,
Eif4g2, Eln, Fblim1, Fgf9, Fhl2, Flna, Fos, Fth1, G0s2, Gabarap, Gask1b, Gja1, Glul, Gpc1, Gpx3, Hand1, Hip1, Hk1, Hltf, Hnrnpk, Hnrnpm, Hrc, Hrg, Hsbp1, Htra3,
Idh3g, Igfbp5, Inpp5a, Ip6k1, Irf2bpl, Itgb1bp2, Kansl2, Kat2b, Kcnk3, Klc4, Kmt5a, Lamb2, Lamp1, Ldha, Lix1l, LOC100125365, LOC100910973, LOC690109, Lrrc4b, Luc7l2, Lzts2, Macrod1, Man1c1, Map2k1, Map4k3,
Marchf6, Mavs, Mdh2, Mfn2, Miga2, Mims1, Mmp15, Mrpl15, Mrpl17, Mrps31, Msl2, Mtus1, Mxd4, Myadm, Mylk3, Nap1l4, Ncoa1, Ndufb10, Ndufb5, Ndufb7, Ndufb8, Ndufs2, Nedd4, Nek7, Nexn,
Nfe2l1, Nisch, Nlgn2, Nme2, Nnt, Nrbp2, Nrep, Numa1, Obscn, Osbp, Osbpl9, Otud4, Pde4dip, Penk, Perp, Pgam1, Phb2, Phlda1, Phospho1, Pkdcc, Plaa, Plxnb1, Plxnd1, Pnrc1, Podxl,
Pofut2, Poglut3, Ppp1r14c, Ppp1r9b, Ppp2ca, Ppp3ca, Ppp6c, Prdx2, Prickle1, Prp2, Prph, Psme4, Ptgfrn, Ptp4a3, Pttg1ip, Pyroxd2, Rack1, Rangrf, Rbpms, Rcan2, Rdh10, Rere, Retsat, Rev3l, RGD1564906,
Rhot1, Rnf10, Rnpep, Rpl10, Rpl23, Rps19, Rps3a, Rps6, Rps8, Rrad, Rraga, Rreb1, Rtl8a, Rxrg, S100a16, Sart3, Schip1, Scn7a, Secisbp2l, Septin4, Serbp1, Sh3bgr, Slain2, Slc12a7, Slc25a3,
Slc38a2, Slc4a1ap, Slc4a3, Slco2b1, Sln, Slpi, Snx33, Sorbs1, Sorbs2, Sparc, Spink8, Sptbn1, Stard7, Stmn1, Stmp1, Swi5, Tagln2, Tarbp2, Tceal9, Thada, Tjp1, Tle5, Tmem38a, Tmem50a, Tmem65,
Tns1, Tpm2, Tppp3, Trak1, Trim35, Triobp, Ttn, Txnip, Tyrobp, Uqcrc2, Uqcrh, Urod, Usp33, Vdac3, Vegfa, Vim, Wdr13, Wsb2, Xpo7, Ybx3, Zeb1, Zfp36l1, Zfx
